# clomifene

Organism: Homo sapiens
Source: DSigDB
Evidence: expression signature from Connectivity Map microarrays

Down in HL60 cells (5):
- ATXN7 (ataxin 7)
- CCL14 (C-C motif chemokine ligand 14)
- CCL15 (C-C motif chemokine ligand 15)
- CCL15-CCL14 (CCL15-CCL14 readthrough (NMD candidate))
- SASH3 (SAM and SH3 domain containing 3)

Up in HL60 cells (21):
LMAN1, TMED2, TSN, ERLIN1, MCL1, MIR612, GNA13, STX16, LYST, PRKAR1A, MX1, EML4, DDX3X, PIP5K1A, NEAT1, SNTB1, ADAM10, CD46, NXT2, API5, MCM4

Down in MCF7 cells (9):
ANP32A, COPA, CXCL12, FCF1, GREB1, MYBL1, TAF15, THBS1, TMED2

Up in MCF7 cells (46):
- EGR1 (early growth response 1)
- GADD45A (growth arrest and DNA damage inducible alpha)
- BHLHE40 (basic helix-loop-helix family member e40)
- SLC7A11 (solute carrier family 7 member 11)
- NUAK2 (NUAK family kinase 2)
- VEGFA (vascular endothelial growth factor A)
- H2BC11 (H2B clustered histone 11)
- H4C14 (H4 clustered histone 14)
- H4C5 (H4 clustered histone 5)
- LPIN1 (lipin 1)
- MT1X (metallothionein 1X)
- MT2A (metallothionein 2A)
- H4C3 (H4 clustered histone 3)
- H4C12 (H4 clustered histone 12)
- SQSTM1 (sequestosome 1)
- MT1H (metallothionein 1H)
- H4C6 (H4 clustered histone 6)
- IFIT1 (interferon induced protein with tetratricopeptide repeats 1)
- OASL (2'-5'-oligoadenylate synthetase like)
- IRF1 (interferon regulatory factor 1)
- ATF3 (activating transcription factor 3)
- H4C11 (H4 clustered histone 11)
- GDF15 (growth differentiation factor 15)
- H4C8 (H4 clustered histone 8)
- H4C4 (H4 clustered histone 4)
- MT1F (metallothionein 1F)
- H4C1 (H4 clustered histone 1)
- TNFAIP3 (TNF alpha induced protein 3)
- MT1HL1 (metallothionein 1H like 1)
- NFIL3 (nuclear factor, interleukin 3 regulated)
- H4C15 (H4 clustered histone 15)
- HMOX1 (heme oxygenase 1)
- KLHL24 (kelch like family member 24)
- KLF6 (KLF transcription factor 6)
- H4C9 (H4 clustered histone 9)
- PHLDA1 (pleckstrin homology like domain family A member 1)
- JUN (Jun proto-oncogene, AP-1 transcription factor subunit)
- H4C16 (H4 histone 16)
- DDIT4 (DNA damage inducible transcript 4)
- CCNG2 (cyclin G2)
- DDIT3 (DNA damage inducible transcript 3)
- PMAIP1 (phorbol-12-myristate-13-acetate-induced protein 1)
- H4C2 (H4 clustered histone 2)
- AKIP1 (A-kinase interacting protein 1)
- MAFF (MAF bZIP transcription factor F)
- H4C13 (H4 clustered histone 13)

Down in PC3 cells (3):
- CCNE2 (cyclin E2)
- LINC00273 (long independently transcribed non-coding RNA 273)
- ATXN7L3B (ataxin 7 like 3B)

Up in PC3 cells (1):
HERPUD1
